# Attenuated Muscle Necroptosis Dystrophic GSE117008 1

Organism: Mus musculus
Source: Enrichr library RNAseq Automatic GEO Signatures Mouse
Set type: genes differentially expressed between conditions of a GEO RNA-seq study

Up-regulated or higher (250):
Aatk, Abcb9, Acap1, Acvrl1, Acy3, Adam23, Adamtsl4, Adcy2, Akr1c13, Aldh1a3, Ankrd13d, Arap1, Arhgap45, Arhgef3, Art5, As3mt, Azin2, Baiap2l2, Bdh1, Bex2, C1qtnf1, Cacna1h, Card10, Castor2, Cbarp,
Ccdc184, Ccdc92b, Cd80, Cdhr1, Celf5, Chd3, Chd5, Chst15, Ckmt1, Cmip, Cmpk2, Col1a1, Col7a1, Cotl1, Cul9, Cybrd1, Cygb, Cyria, Dact3, Dcaf5, Ddx60, Dennd3, Dgat2, Draxin, Ecm1,
Efna3, Ehd3, Emilin1, Ephx1, Epn3, Epor, Espn, Fads6, Fam53b, Fgfbp3, Fhad1, Flywch2, Fndc10, Fnta, Gbp9, Gdf11, Gdf15, Ggt5, Ggt7, Glt8d2, GM20678, Gm9732, Gna15, Gng13, Got1l1,
Gpd1, Gpr153, Gprasp1, Gprasp2, Gpsm3, Gstm6, Gstt3, Guca1a, Gulp1, Gxylt2, Hcn2, Hexim1, Hpn, Hr, Htra3, Hyal1, Icam1, Ifi35, Ifih1, Ifit1, Ifitm1, Iglon5, Ikbip, Ikbke, Il2rg,
Inka1, Insyn2a, Iqcb1, Irf5, Isg15, Itgb2, Junb, Kcp, Kdelr3, Khk, Klrg2, Krt19, L1cam, Lama3, Laptm5, Lgals9, Lhpp, Lingo3, Lrch1, Lrrc3, Lrrn1, Lrrn4cl, Ly6a, Ly6c1, Maf,
Maged2, Mamstr, Map1a, Marchf4, Meis1, Mmrn2, Mta3, Mxd4, Mylip, Mylk2, Nacc2, Ndrg2, Ndufv3, Nectin2, Nectin4, Nherf2, Nlgn3, Nol4l, Nova2, Npr1, Nrip3, Nrxn2, Nudt22, Oasl1, Olfm2,
Padi1, Pak3, Paqr9, Pbxip1, Pdlim4, Pear1, Peg10, Perp, Pkp3, Plekha4, Plin5, Pm20d1, Pnma2, Ppp1r16b, Prkaca, Prkar1b, Prkn, Proca1, Pth1r, Ptp4a3, Ptpn6, Ptpn7, Ptprcap, Pygm, Rab26,
Rab3a, Rasgrp4, Rasl10b, Raver2, Reep2, Rell1, Rgs5, Rgs7, Rhof, Rigi, Ripk3, Rom1, Rorc, Rps6ka1, Rragb, Rsad2, Rundc3a, Sardh, Scn1b, Scube3, Sec14l1, Sec23a, Sema4g, Sema6b, Sema6c,
Sh3pxd2a, Shisa4, Slc12a5, Slc17a9, Slc22a21, Slc25a23, Slc29a4, Slc2a9, Slc4a11, Slc4a8, Slc6a6, Smad9, Sncg, Snf8, Spn, Stxbp2, Susd4, Tacc2, Tbkbp1, Tcea3, Tceal5, Tcfl5, Tesc, Tfpi2, Tgm2,
Tmem221, Tmem43, Tmem82, Tnik, Trib2, Trim46, Trim62, Trim65, Trpm2, Tshr, Ttc3, Tuba4a, Tubb4a, Unc13b, Usp11, Vill, Vsir, Vwce, Wdr91, Wfikkn2, Zbtb46, Zcchc12, Zfp385a, Zfp941, Zhx1

Down-regulated or lower (250):
Bckdk, Nfkb1, Map3k2, Zmynd19, Vrk2, Rfng, Smyd4, C3ar1, Ss18, Mon1b, C2cd3, Ttll5, Nudt19, Lrp8, Prps1l3, Mcm4, Acaca, Tubg1, Daxx, Chlsn, Oard1, Cdc123, Recql, Mipol1, Crtap,
Itsn2, Ppp4r1, Arhgap21, Cibar1, Hmgxb4, Strada, Sil1, Zcwpw1, Erhrt-ps, Gcat, Mmab, Ndufaf7, Atm, Gabpa, Ints12, Zc4h2, Eef2k, Grik3, Kxd1, Rfc2, Rpl10-ps3, Setdb2, Prkg2, Hdac10, Nbn,
Sh3d19, Cc2d1b, Accs, Tmem171, Entpd5, Exosc5, Sae1, Hprt1, Lrig1, Cox10, Dusp12, Glmn, Gemin6, Polr3e, Gzme, Pars2, Kctd5, Ift172, Rab29, Nf2, Msh5, Pgap3, Lmbr1, Rcn2, Poli,
Osgep, Wwc1, Shld1, Zfp40, Wdsub1, Pced1a, Adck1, Tmem231, Blvra, Mgat4a, Gnptab, Ext2, Med16, Sapcd2, Cep57, Chek2, Klhl8, Lpin3, B4galnt1, Amz2, Atl3, Nfya, Fam171a1, Ube2t, Rnaseh2b,
Rbmx2, Abitram, Msh6, Lekr1, Sigmar1, Tjp2, Rcbtb2, Galnt18, Fpgs, Bok, Armc6, Gart, Sdc2, Spout1, Gpn1, Tbc1d2b, Dis3, Shmt1, Taf4b, Paxip1, Plekha1, Ipp, Atic, Zzef1, Nipa1,
Pold2, Snrpd2, Gpd2, Zfp74, Anapc11, Exosc10, Tsen2, Papss1, Psmc3ip, Arhgap31, Ino80e, Grk6, Txndc12, Ttf2, RP23-316L10.2, Nabp2, Lsm2, Ap3m1, Noc2l, Enoph1, Mtrr, Poglut3, Pde3b, Sanbr, Mrpl40,
Ogfrl1, Rhoj, Adsl, Nsmce1, Fktn, Haus4, Vps26b, Snrpd1, Naif1, Thumpd3, Prkag1, Pcna, Txndc16, Ctnnbip1, Chd4, Evc, Rnf141, Ppp1r8, Sh3bp5, Siae, Tctn3, Timcc, Ciapin1, Parn, Tmem237,
Arsb, Gsr, Dctpp1, Klf13, Letm1, Il18rap, Pacc1, Hmbs, Lmf2, Rpa3, Rmi1, Erg28, Rfc3, St6gal1, Hspa14, Qrsl1, Klhl25, Ado, Ids, Cnot9, Trub1, Tuba1c, Smc6, Mettl13, Mterf2,
Aatf, Kptn, Ercc1, Gtf3a, Bacc1, Slc39a3, Tor1aip1, Gm20775, Ldlrad4, Prrc2c, Crocc, Rad51d, Chaf1b, Aldh9a1, Rnf168, A430005L14Rik, Rnaseh2a, Klhl36, Kat14, Fhdc1, Gmpr2, Gm13461, Plxna2, R3hcc1, Kcnk2,
Ide, Zscan22, Ccdc124, Cdc45, Git2, Pde5a, Chchd6, Rad9a, Mlst8, Cdt1, Gzmd, Tmem177, Mrps6, Abhd14a, Asap2, Rpa1, Lclat1, Ppat, Lhx2, Ubtf, Grem2, Jpt1, Psmg2, Mettl18, Mmgt2

Study: GSE117008
